Gene list: PTPN1
Species: Homo sapiens
Database: Harmonizome dataset CM4AI KOLF21J CRISPRi Gene Perturbation Atlas
Description: protein tyrosine phosphatase, non-receptor type 1. The protein encoded by this gene is the founding member of the protein tyrosine phosphatase (PTP) family, which was isolated and identified based on its enzymatic activity and amino acid sequence. PTPs catalyze the hydrolysis of the phosphate monoesters specifically on tyrosine residues. Members of the PTP family share a highly conserved catalytic motif, which is essential for the catalytic activity. PTPs are known to be signaling molecules that regulate a variety of cellular processes including cell growth, differentiation, mitotic cycle, and oncogenic transformation. This PTP has been shown to act as a negative regulator of insulin signaling by dephosphorylating the phosphotryosine residues of insulin receptor kinase. This PTP was also reported to dephosphorylate epidermal growth factor receptor kinase, as well as JAK2 and TYK2 kinases, which implicated the role of this PTP in cell growth control, and cell response to interferon stimulation. Two transcript variants encoding different isoforms have been found for this gene. [provided by RefSeq, Jul 2013] (NCBI Entrez Gene Database, 5770)
Set type: gene perturbation
Association: gene-gene perturbation associations by differential expression of gene A following perturbation of gene B
Measurement: gene expression by RNA-seq

Increased expression (457):
DPP10, LIX1, HECTD2, SOX5, IL17RD, PRICKLE2, GREB1L, CDH6, ERP27, LGI1, ACSM1, APOBEC3H, FOXG1, CEMIP2, EFNA5, MORC1, DLX3, DMRTA2, GTSF1, KCNAB1, DKK1, NLRP3, FEZF2, CDK3, PAX2,
LRP2, EMX2, APOA2, MAB21L2, CCDC154, SOX17, NR1I3, LRRN4CL, DACH1, C8orf48, SHBG, CD200R1L, FOXC1, SERPINB2, ANKRD1, GAD1, EPHB3, LAMB3, EMCN, MARVELD1, ARL4C, RNF228, MNX1, MS4A12, FGF16,
SLC40A1, IRX1, ACKR2, CARD6, CDH2, FST, SQOR, CFAP65, AVP, ALS2, PTPRK, FBN2, MUC15, MECOM, PCDH7, SGCB, CAMK2D, LHX5, NEBL, GNG13, CPB1, CLEC5A, GMCL2, SPRR2F, DIO3,
OTOR, B3GNT6, SELP, ALDOB, OTOF, CADM1, C20orf202, SMIM5, SPATA25, SLC23A3, SERPINA1, SLC9C2, POSTN, SFTPB, XKR3, TREX2, NCKAP1L, ARPP21, TMEM217, KHDC3L, GYPB, SMIM40, ARSH, TERB2, ZNF593OS,
DDX53, BTBD16, SAMTOR, DEFB109B, ZNF606-AS1, DAAM2-AS1, NR2F1, PITX3, MRGPRX3, TEX53, FAM90A11, NR4A3, CCDC187, LOC102724877, LGALS4, MRC1, SPX, MAGEA12, OR2B11, H2AZ2, MPP4, WDR86, ZNF521, ABCA6, ACOD1,
PRDM8, ARMH4, CYP4A22, C14orf39, GRIA1, APOBEC4, RRAGC, NKX2-5, NKX2-1, NKX2-2, C7, PCDHA5, PCDHA7, GABRB2, PTTG2, CYP26C1, SLC22A16, SIX3, SIX6, LDHA, SBSN, ARL5C, RNF113B, MIA, GDF10,
TBX3, SAT1, KLRF2, RERE, C1QTNF9, ZIC1, CDK5R2, ID1, NR0B1, MAF, TUBA3D, VCX3B, LRRD1, PCDHB6, PCDHB7, HES5, GATA4, SOX11, KRT23, DDN, PEAR1, GATA2, GATA3, KCNJ9, GATA1,
PAX3, ZNF705G, DLK1, FGL2, SLC5A1, OOSP1, NPAP1, OR2D3, SKIDA1, LRRC73, SIGLECL1, DUXB, IGFL2, GPR83, GDF6, BTC, PGAM4, CXXC4, CEP295NL, OR9Q1, IGLL1, GPR12, TNR, THTPA, RETNLB,
HHATL, CLRN2, UBE3D, GPR62, DLX5, PCP2, BPIFB1, TBC1D10C, SPO11, CERKL, EXTL1, TCEA3, AFF4, CABP7, APOH, APOD, APOF, VAX1, FLRT2, SH2D1B, KCNK9, PSG7, ASAP3, BCL2L11, OCA2,
CA5A, DLX6, CALHM1, GLT1D1, ISLR, ISL2, AGAP2, SEC14L3, SIAH3, KLK12, CYP24A1, KBTBD2, SMAD9, GCNT3, KCNV1, GOLGB1, ABCB7, ITGB6, DMRT3, MUC17, COX7B2, SULT2A1, F2RL3, HKDC1, CD244,
CRHBP, DNAJC15, MAB21L1, TRIM55, ZNF735, CGB7, DRD2, ZC3H6, SIGLEC15, LMOD3, EPHA4, NEUROD2, IL25, AMER2, NRGN, MEIS1, LYZL1, LANCL3, SEC22A, ASCL3, BHLHA15, CLUL1, NRG1, CD80, GLT6D1,
HES1, POTEF, LYPD2, PLOD2, DUOXA1, NAV3, MAGEB17, MMP13, TGM3, PLEKHS1, ROR2, SPNS3, CDCP2, TEKT5, CCNO, PDK4, PRAP1, MAPK10, MYO3B, HSDL1, ZBTB45, PALLD, LIMS1, SERTAD2, LRRC4C,
TRAF3IP3, SLC7A11, NIPSNAP1, SLIT2, LCMT1, SEMA6D, TATDN3, TFAP2C, TUSC2, CFAP276, FGF10, ELAVL4, CCDC159, MAP2, GLI3, MDK, FHIP2A, FGF17, CST4, ENC1, IKZF2, CBX5, MIS12, FZD5, COX11,
RAD52, PRXL2A, MEIS2, GARIN2, C6orf141, UBE2O, SPAG6, KIF27, CKMT1A, METTL22, SSBP3, MOSPD3, ZFHX4, HAS2, SP8, MORN5, ADH1A, TTC29, IRS4, CDKL3, WDR19, TMEM44, SYTL1, PPIH, PARP12,
GLIS3, SHTN1, GSE1, FBXL17, HAS3, YME1L1, PCDH11X, RAX, PRMT7, MAPRE1, MORC4, BTG1, DICER1, PAX6, FEZF1, HAPLN1, FRRS1L, PAMR1, XRRA1, AGPAT4, SOX21, FMNL2, CCNG2, ERBB4, TMTC2,
HMGCS1, NCKAP1, ZNF503, MAP1B, KIAA1217, MACROH2A2, LHX1, TBL1X, ARL13B, ID2, RSPO3, FBXO45, LRRC3B, CHD9NB, OTX1, CNTFR, PRTG, CFAP251, GPC3, WIPF1, MLLT3, KHK, CNTNAP5, MFHAS1, NNAT,
ADAMTS6, B4GALT1, LTBP1, RHOH, FGF3, FRZB, THRA, TADA2B, TMEM54, SLC35F4, UBL4A, PIK3R3, ID3, IGFBP5, SCN1A, ELOC, SAP30, ZNF32, LURAP1L, ZBTB16, OR2F1, ARNT2, ACTA2, SPAG9, PCDH17,
COL4A6, ZFP36L2, DHCR7, TCEAL7, MEST, UBE2A, BNIP3L, ITPRID2, ZNF500, PTCHD4, CNTN4, ARHGAP29, TP53I11, CUEDC1, FNBP1L, FAM184A, EHBP1, MYO5C, UBLCP1, PDP1, SCUBE3, CEP290, ZNF578, PTN, ZNF333,
BMP5, LEMD1, GJC3, DCUN1D2, PLCB1, ALPL, EPHA7

Decreased expression (214):
PTPN1, DDX23, SNRPN, BLOC1S3, H2AZ1, TLR2, MFGE8, COLEC11, GSTT2B, SLC35D3, SPTLC2, SHOX, C3orf49, BNC2, AASS, OAZ3, ZNF324B, LAGE3, PRKCE, C11orf96, PODXL, UCHL1, HNRNPH1, SLFN12, FOXR1,
TRMT61B, C9orf152, KAT8, GANAB, RLN1, F2, PRICKLE4, ATG16L2, LDHC, UCN, ZNF587, ALDH1A1, IRX5, EFHB, AOC1, GAL, HK1, CTSV, LOC124903233, GLYATL1B, ZNF843, RELN, ATP5MGL, ANKDD1A, PTGER1,
GFY, ACTN4, CAMK2G, CCDC170, DIAPH2, PPP3CC, GOLGA8T, CCDC177, YBX1, LSG1, ATP5F1A, CACHD1, TRABD2B, RPS24, RPL12, PDIA4, C5orf58, C1orf202, TNRC6C, DPYSL2, VAPA, STAMBP, ATIC, HNRNPUL1, ABCA12,
STAM, LSMEM1, BTG4, TMEM132B, RPS27A, LAMTOR3, SRRM4, TPI1, RPA2, FOXO1, BMAL1, SERPINB9, OXSM, BATF3, PKD2, PABPC4, ABHD8, POLN, AMBRA1, PLEKHO1, ENTREP2, SCTR, GALNT17, CYB561D1, CNDP2,
MGAT4C, RPL35, SGMS1, RANBP17, ADM, PSMC4, RABL6, ZMAT4, SDK1, NOA1, RPS21, LOC105378220, MGME1, NPY, PRKG1, TSGA10IP, SYT3, PPP1R1B, DLGAP1, EDF1, DHRSX, SLC47A1, UGCG, HSPE1, EDEM2,
TIMP3, SERTAD3, ASB8, LOC122455342, ZDHHC22, FOXJ2, CDH9, NLGN4X, DUT, MMGT1, NRL, SPATC1L, MATN1, JARID2, PLAC9, GNL3, ZNHIT2, MYNN, HERC6, METTL6, PELP1, GAR1, ERGIC1, SCLY, MRPS18C,
AP1M2, CDYL, MAP2K3, EAF2, RPL28, PSMD1, ZNF100, UFD1, GNAL, PMM2, NHSL3, TEX10, SF3B3, RPL39L, ALDH2, FAU, LPL, MAN2C1, AARS1, SACM1L, TTC38, INTS14, POLR2H, CEACAM19, TRAPPC9,
CABLES1, TM4SF18, THAP11, NOP2, GNA14, AGAP6, GALNT14, H1-0, CARD19, MEI1, KCNH4, TMEM204, INHA, ABLIM3, LPO, KLHDC8A, SNTG2, SMIM47, LIPT2-AS1, TAF12, NUCLEOLIN, NUDC, PIP5KL1, TMEM120A, ABCC8,
GLB1L2, MOCOS, WDR36, PSRC1, HOOK2, GABRB3, WIF1, ZFP42, TARS3, HMOX1, DCAF17, CDCA2, CEBPD, KCMF1
